Gene list: TCAF1
Species: Homo sapiens
Database: Harmonizome dataset CM4AI KOLF21J CRISPRi Gene Perturbation Atlas
Description: TRPM8 channel-associated factor 1.  (NCBI Entrez Gene Database, 9747)
Set type: gene perturbation
Association: gene-gene perturbation associations by differential expression of gene A following perturbation of gene B
Measurement: gene expression by RNA-seq

Increased expression (203):
TMEM176A, OR10A6, OR10A2, ADTRP, CYP4A11, TKTL1, TYRP1, MYOM3, BIRC7, PTGFR, CLEC19A, RRAD, TNFRSF6B, FABP1, DNASE1L2, GLUD2, RAX, TMEM151A, PGBDF, GRXCR2, PCDHGB3, TRPV3, BSX, CPLX4, CPLX3,
SP5, GYS2, CYP7A1, KCNU1, NR4A3, DDX53, ERAP2, CLEC14A, MRC1, CACNG1, FSCN2, PSCA, C1GALT1C1L, HBB, HBM, BHMT2, IL2RA, AVP, BTBD16, SPMIP7, GARIN1A, SQOR, AVPR1B, SMLR1, TMPRSS3,
SAG, GC, ZNF705G, ATP4B, GSTT4, DNAAF6, PNMA6F, FAM237A, FAM240A, NHERF4, C1orf232, ZNF593OS, H4C15, RHEX, ARMH2, KL, UTS2, CFHR3, SPMIP11, HLX, ZACN, NR1H4, CHRND, KNG1, SDR9C7,
IGFL3, SRPX2, SLC22A16, IL5, DMBX1, KLHL33, OAS2, CD300LG, RLBP1, ELAVL4, DNMT3L, HBA2, SPAM1, EMX2, CCL19, MS4A7, OR9Q1, TEKT1, ANKRD62, PRSS57, AGR2, CSF3R, THBD, FAM25G, PAGE2B,
AMER3, FADS6, ADGRF4, NGB, SLC25A52, MUC17, C2orf66, CYSLTR1, PTGIR, CPSF4L, AQP8, C11orf91, ADAM2, DNAH12, CLEC4D, ZSCAN4, AGXT2, ABCG8, KCNK3, VAX2, P2RX2, PPEF2, CEACAM21, CDCP2, CYP4B1,
WFDC9, NLRP9, MAGEC3, NEUROD2, NRGN, CD226, MYLK2, GHRH, PITX1, ESPNL, DRC1, TEX26, CLEC1A, PPP1R3G, FITM1, GH1, CD8A, CLCNKB, PIP, AGBL4, SYNGR4, GPR50, TMPRSS15, PRSS33, SLC38A3,
CYP2D6, F11, CD48, ILRUN, MISP3, HES4, ATF1, QRSL1, TONSL, RARRES2, IARS2, COPE, TRIB1, ADAMTS16, WDR89, FBXW4, MRPS27, FOXO3, CHST8, IPMK, TM7SF2, LRRC61, CHRNA6, ACAN, GPER1,
DUSP26, PCNX2, KANTR, METTL16, SLC41A2, TUBGCP3, SH3BGRL, PRSS23, ADRB2, SLITRK5, LPCAT4, PAPLN, RTN4R, ORMDL2, PREX1, SNF8, HNRNPA1L3, PGM1, MCUR1, BEND5, EXT1, DRC9, CDIP1, CRMP1, NACA,
VIL1, MEX3D, SCN1B

Decreased expression (86):
- OR2B6 (olfactory receptor family 2 subfamily B member 6)
- ZNF703 (zinc finger protein 703)
- POM121L2 (POM121 transmembrane nucleoporin like 2)
- CD177 (CD177 molecule)
- RTN4RL1 (reticulon 4 receptor like 1)
- PITX2 (paired like homeodomain 2)
- PF4V1 (platelet factor 4 variant 1)
- TRAF3IP3 (TRAF3 interacting protein 3)
- ANGPTL6 (angiopoietin like 6)
- IL32 (interleukin 32)
- KRTAP13-4 (keratin associated protein 13-4)
- ADAT3 (adenosine deaminase tRNA specific 3)
- TLR7 (toll like receptor 7)
- C3orf80 (chromosome 3 open reading frame 80)
- NAPSA (napsin A aspartic peptidase)
- DNAJC5G (DnaJ heat shock protein family (Hsp40) member C5 gamma)
- LCNL1 (lipocalin like 1)
- HDAC11 (histone deacetylase 11)
- SLC38A8 (solute carrier family 38 member 8)
- ACSBG2 (acyl-CoA synthetase bubblegum family member 2)
- LRRC8C-DT (LRRC8C divergent transcript)
- CPHXL (cytoplasmic polyadenylated homeobox like)
- CALR3 (calreticulin 3)
- C2CD4A (C2 calcium dependent domain containing 4A)
- SPEGNB (SPEG neighbor)
- FBP1 (fructose-bisphosphatase 1)
- TREH (trehalase)
- ANKRD63 (ankyrin repeat domain 63)
- BTLA (B and T lymphocyte associated)
- POLD1 (DNA polymerase delta 1, catalytic subunit)
- SLC10A1 (solute carrier family 10 member 1)
- TBC1D31 (TBC1 domain family member 31)
- SLC49A4 (solute carrier family 49 member 4)
- TNC (tenascin C)
- ARID3A (AT-rich interaction domain 3A)
- SLC7A6OS (solute carrier family 7 member 6 opposite strand)
- ZNF557 (zinc finger protein 557)
- ZNF564 (zinc finger protein 564)
- PDE10A (phosphodiesterase 10A)
- MDFI (MyoD family inhibitor)
- EBAG9 (estrogen receptor binding site associated antigen 9)
- NEK3 (NIMA related kinase 3)
- DNAH14 (dynein axonemal heavy chain 14)
- SUCLG2 (succinate-CoA ligase GDP-forming subunit beta)
- EFCAB11 (EF-hand calcium binding domain 11)
- STAT4 (signal transducer and activator of transcription 4)
- CAVIN3 (caveolae associated protein 3)
- LINC02798 (long independently transcribed non-coding RNA 2798)
- ZBTB48 (zinc finger and BTB domain containing 48)
- PRCC (proline rich mitotic checkpoint control factor)
- CCDC68 (coiled-coil domain containing 68)
- MYL5 (myosin light chain 5)
- ETV7 (ETS variant transcription factor 7)
- CIMAP2 (ciliary microtubule associated protein 2)
- GBX1 (gastrulation brain homeobox 1)
- SEL1L2 (SEL1L2 adaptor subunit of SYVN1 ubiquitin ligase)
- GADD45A (growth arrest and DNA damage inducible alpha)
- IQCJ (IQ motif containing J)
- CA1 (carbonic anhydrase 1)
- SON (SON DNA and RNA binding protein)
- PELI3 (pellino E3 ubiquitin protein ligase family member 3)
- EPOP (elongin BC and polycomb repressive complex 2 associated protein)
- SLC38A5 (solute carrier family 38 member 5)
- PSME4 (proteasome activator subunit 4)
- GPR180 (G protein-coupled receptor 180)
- CCDC39 (coiled-coil domain 39 molecular ruler complex subunit)
- ZBTB8B (zinc finger and BTB domain containing 8B)
- STAR (steroidogenic acute regulatory protein)
- ENC1 (ectodermal-neural cortex 1)
- PRKD3 (protein kinase D3)
- ATP1B2 (ATPase Na+/K+ transporting subunit beta 2)
- TMED9 (transmembrane p24 trafficking protein 9)
- CFAP73 (cilia and flagella associated protein 73)
- KCNIP3 (potassium voltage-gated channel interacting protein 3)
- ABCA1 (ATP binding cassette subfamily A member 1)
- SEMA3F (semaphorin 3F)
- MRPS21 (mitochondrial ribosomal protein S21)
- ZNF805 (zinc finger protein 805)
- MIGA1 (mitoguardin 1)
- LIMD1 (LIM domain containing 1)
- MTFR1L (mitochondrial fission regulator 1 like)
- TSPAN9 (tetraspanin 9)
- AFTPH (aftiphilin)
- STRN (striatin)
- NAT9 (N-acetyltransferase 9)
- CAND1 (cullin associated and neddylation dissociated 1)
